# Context-Specific Gata4 Remodels Rna-Eq GSE97762 1

Organism: Mus musculus
Source: Enrichr library RNAseq Automatic GEO Signatures Mouse
Set type: genes differentially expressed between conditions of a GEO RNA-seq study

Up-regulated or higher (250):
4930579G24Rik, A1cf, Acta1, Adamts17, Adamts19, Adm, Aldh1b1, Angpt1, Ankdd1b, Anln, Arhgap11a, Arhgap9, Aspm, Atp10d, Atp8a2, Aurka, Axin2, Bambi, Bcl2, Bend4, Bend5, Bend6, Birc5, Bmp7, Brca1,
Bub1, Bub1b, Cacna1g, Ccdc157, CCL21C, Ccn4, Ccna2, Ccnb1, Ccnb2, Ccnd2, Ccne2, Ccnf, Cdc20, Cdca3, Cdk1, Cdkn2d, Cdkn3, Cdt1, Cenpi, Cenpk, Cenpp, Cenps, Cep55, Cers4, Chaf1a,
Chek1, Cip2a, Ckap2, Ckap2l, Cks2, Clspn, Cpe, Cryba4, Crybb1, Crybg3, Cxadr, Cyp27a1, Dact3, Ddias, Depdc1a, Dhfr, Diaph3, Dipk2a, Dlgap5, Dsn1, Dstn, Dtl, E2f1, E2f8, Eda2r,
Edn3, Eif5al3-ps, Ephb3, Epn3, Esco2, Esr1, Etv5, Exoc4, Ext1, Extl3, Eya2, F830016B08Rik, Fam81a, Fancd2, Fancm, Fgfrl1, Fgl2, Fhl1, Fignl1, Fmod, Fst, Fstl4, Fut8, Fxyd6, Gabrg3,
Gins1, Gins2, Gm10401, Gm12663, Gm5540, Gm6123, Gm7666, Gm9673, GM9747, Gpm6a, Gpr63, Greb1, Hacd4, Hand2, Hmmr, Homer2, Hsbp1l1, Hsd17b7, Igfbp5, Igfbp6, Igsf1, Iqgap3, Irs1, Itga9, Kcnq5,
Kif11, Kif20a, Kif20b, Kif26b, Kif2c, Kif4, Kifc1, Kmt5a, Knl1, Knstrn, Kntc1, Lin9, Lmo2, Lox, Lypd6, Mad2l1, Map4k4, Mapk4, Mastl, Mcm10, Mcm2, Mcm3, Mcm4, Mcm5, Mcm7,
Memo1, Mgat5b, Mki67, Mov10l1, Mrpl27-ps, Mybl1, Myh7, Myl1, Myoz2, Ncapd2, Ncapg, Ncapg2, Ncaph, Ndc80, Ndnf, Nebl, Nek2, Nkain1, Nmral1, Npr3, Npy4r, Nuf2, Nup155, Nusap1, Oip5,
Pabir2, Pals2, Pbk, Pcp4l1, Pdlim3, Pgbd5, Plcg2, Plk1, Pole, Ppm1e, Prc1, Prim1, Prps2, Pwwp3b, Pyroxd2, Rab40b, Racgap1, Rad50, Rai2, Rec8, Rfc4, Rock2, Rpl3-ps1, Rrm2, Rtn4,
Rxfp1, Sack1d, Scml2, Scn1b, Sema3a, Septin6, Serpinb8, Sp5, Shank1, Shisa3, Shisa4, Slc22a1, Slc25a13, Slc9a2, Smc4, Sox4, Spag5, Spc25, Spdl1, Spry2, Ss18, Stil, Stmn1, Sypl2, Tbx20,
Tcf19, Tcf7, Tent5a, Tg, Tlcd4, Tmc7, Tmem232, Tnfrsf19, Top2a, Tpx2, Trim59, Ttc39b, Ubb-ps, Ube2c, Uhrf1, Unc13c, Vwf, Wdr17, Wif1, Wnt11, Rad51, Zfp536, Zfp960, Zw10, Zwilch

Down-regulated or lower (250):
A530016L24Rik, A930018M24Rik, Abca12, Abcc8, Abi3, AC109138.1, Acot1, Acot4, Actr3b, Adam15, Adgrb2, Adora1, Agtpbp1, AI593442, Aif1l, Akr1c14, Alas2, Aldh9a1, Aldob, Alox5, Amd-ps3, Anks1, Ano1, Ano5, Apln,
Apol11b, Appl2, Por, Arrdc2, Art3, Bcam, Bcar3, Btg3, Btnl9, C1qtnf1, C1rl, Cacna1h, Cacna1s, Cacng6, Camk2b, Carns1, Cbx7, Ccdc3, Cd300lg, Cebpb, Celsr1, Ces1d, Chac1, Chrna10, Clcn1,
Clec18a, Cmtm8, CN725425, Cntn5, Col5a3, Coq2, Corin, Coro1c, Csnk1e, Cxcl12, Cxcl9, Ahrr, Depp1, Dglucy, Dixdc1, Gpt, Edil3, Egflam, Ehbp1, Emp2, Endou, Epb41l4b, Esam, Eva1a, Eva1c,
Fads3, Fah, Fam171a2, Fam174b, Fas, Fbp2, Fbxo31, Fcna, Fgf2, Fkbp10, Flcn, Fos, Gabrr2, Gadd45a, Gbp6, Gcat, Gdpd5, Gfra4, Gm10638, Gm14434, Gm15710, Gm1866, Gm20458, Gm37988, Gpd1,
Grin2c, Gstt1, Gypa, Gzmm, Hba-a2, Hcn2, Hjv, Hmcn2, Hmga1, Hmox1, Hr, Igfals, Impa2, Inka2, Irf7, Itga7, Itih4, Itm2a, Jag2, Kcna5, Kcnb1, Kcnv2, Klf2, Klf4, Klf9,
Klhl33, Klhl38, Klhl40, Lamb3, Lclat1, Lgals3bp, Lgals4, Lgi2, Lgi3, Lipe, Lnx1, Lpin1, Lrat, Lrg1, Lrp3, Lsp1, Ltc4s, Ly6a, Lypd8l, Magix, Mcam, Mgll, Mmp15, Naprt, Nat8f4,
Nes, Nherf2, Nmnat3, Nostrin, Nrg2, Nudt18, Oas2, Olfml2b, Opn4, P3h4, Papln, Pde1c, Pdgfb, Pdk4, Pdlim7, Pex6, Phyhip, Pim3, Pirt, Plekhh1, Pltp, Plxnb3, Pnpo, Poln, Preb,
Prodh, Pth1r, Ptp4a3, Ptpru, Qsox2, Rad9b, Rasd2, Rasip1, Ret, Rftn1, Rgcc, Rhbdl3, Rmnd1, Robo2, Rp1, S1pr3, Sbk2, Sbk3, Scd4, Scn10a, Scn5a, Scube2, Sema5b, Sema6c, Sema7a,
Sfxn5, Shisa6, Sik1, Slc16a7, Slc25a22, Slc27a1, Slc35f1, Slc37a1, Slc47a1, Slc7a1, Slfn5, Slfn8, Snca, Sncg, Spsb1, Sptbn4, Stum, Syt12, Syt7, Tafa5, Tagln, Tagln2, Tamalin, Tbc1d10c, Tbc1d4,
Tbkbp1, Tcim, Them6, Tmcc2, Tmem100, Tmem150c, Tmem82, Tmem94, Tnfrsf21, Tnni2, Togaram2, Tpm2, Trim7, Trpc3, Ttc38, Ttc7, Ube2l6, Ubxn10, Vash1, Vav2, Vipr2, Wfdc1, Wfikkn2, Whrn, Zfp972

Study: GSE97762
